CPC006 A375 6H-16beta-bromoandrosterone-11.1
Homo sapiens, Enrichr library LINCS L1000 Chem Pert

Set type: genes differentially expressed after treatment with a drug or compound
Resource: https://clue.io/

Up-regulated or higher (9):
- DTL (denticleless E3 ubiquitin protein ligase adapter)
- HSPH1 (heat shock protein family H (Hsp110) member 1)
- IGHM (immunoglobulin heavy constant mu)
- MARS1 (methionyl-tRNA synthetase 1)
- MELK (maternal embryonic leucine zipper kinase)
- NR0B1 (nuclear receptor subfamily 0 group B member 1)
- NR0B2 (nuclear receptor subfamily 0 group B member 2)
- PODNL1 (podocan like 1)
- PTK2B (protein tyrosine kinase 2 beta)

Down-regulated or lower (2):
- TMCO1 (transmembrane and coiled-coil domains 1)
- CPA2 (carboxypeptidase A2)
